CPC008 MCF7 6H-ncgc00182378-01-10.0
Homo sapiens, Enrichr library LINCS L1000 Chem Pert

Set type: genes differentially expressed after treatment with a drug or compound
Resource: https://clue.io/

Up-regulated or higher (55):
- ACTR1A (actin related protein 1A)
- ADCY2 (adenylate cyclase 2)
- AMT (aminomethyltransferase)
- AMZ2 (archaelysin family metallopeptidase 2)
- APEH (acylaminoacyl-peptide hydrolase)
- ARAP2 (ArfGAP with RhoGAP domain, ankyrin repeat and PH domain 2)
- ATN1 (atrophin 1)
- ATP2A3 (ATPase sarcoplasmic/endoplasmic reticulum Ca2+ transporting 3)
- ATXN2L (ataxin 2 like)
- AURKA (aurora kinase A)
- B3GALT1 (beta-1,3-galactosyltransferase 1)
- BAZ2A (bromodomain adjacent to zinc finger domain 2A)
- BBS4 (Bardet-Biedl syndrome 4)
- BBX (BBX high mobility group box domain containing)
- BET1 (Bet1 golgi vesicular membrane trafficking protein)
- C5 (complement C5)
- CCR3 (C-C motif chemokine receptor 3)
- CD40 (CD40 molecule)
- CHD3 (chromodomain helicase DNA binding protein 3)
- CIB2 (calcium and integrin binding family member 2)
- CLDN7 (claudin 7)
- CYP2C9 (cytochrome P450 family 2 subfamily C member 9)
- DCTN5 (dynactin subunit 5)
- DCUN1D4 (defective in cullin neddylation 1 domain containing 4)
- DHRS2 (dehydrogenase/reductase 2)
- DICER1 (dicer 1, ribonuclease III)
- DLGAP1 (DLG associated protein 1)
- DNAH3 (dynein axonemal heavy chain 3)
- DTL (denticleless E3 ubiquitin protein ligase adapter)
- ELK4 (ETS transcription factor ELK4)
- EP300 (EP300 lysine acetyltransferase)
- ERLIN1 (ER lipid raft associated 1)
- FOXC2 (forkhead box C2)
- FYN (FYN proto-oncogene, Src family tyrosine kinase)
- GNA15 (G protein subunit alpha 15)
- HSP90B1 (heat shock protein 90 beta family member 1)
- HSPH1 (heat shock protein family H (Hsp110) member 1)
- IGHM (immunoglobulin heavy constant mu)
- KIF18B (kinesin family member 18B)
- LAMP2 (lysosome associated membrane protein 2)
- LHX1 (LIM homeobox 1)
- MBNL2 (muscleblind like splicing regulator 2)
- NPY4R (neuropeptide Y receptor Y4)
- PAF1 (PAF1 component of Paf1/RNA polymerase II complex)
- PAPPA2 (pappalysin 2)
- PPARG (peroxisome proliferator activated receptor gamma)
- PRR5 (proline rich 5)
- PTK2B (protein tyrosine kinase 2 beta)
- SLC1A4 (solute carrier family 1 member 4)
- SNHG20 (small nucleolar RNA host gene 20)
- ZNF586 (zinc finger protein 586)
- ZPBP (zona pellucida binding protein)
- ZRSR2 (zinc finger CCCH-type, RNA binding motif and serine/arginine rich 2)
- ZSCAN12 (zinc finger and SCAN domain containing 12)
- ZYX (zyxin)

Down-regulated or lower (22):
BCAT2, EFHD1, KRT31, ADAMTS7, YRDC, DYRK1B, CALM1, CALU, NALF2, COPS8, HUNK, FUBP1, NRP1, MTCL1, COPS7B, BBIP1, NFKBIE, HUS1, CREBBP, JTB, HTR5A, GJD2
